Organism: Homo sapiens
Source: Harmonizome dataset CMAP Signatures of Differentially Expressed Genes for Small Molecules
Set type: small molecule perturbation
Association: gene-small molecule associations by differential expression of gene following small molecule perturbation
Measurement: gene expression by microarray

Increased expression (100):
ADAMTS5, AIPL1, ANGEL2, AP2A2, AQP3, ARL14, ARNT2, ARTN, BAZ2A, BCAS1, BMP10, BMP2, BTN3A2, CALD1, CCDC30, CCL27, CEACAM3, CEMIP, CLCA2, CLDN8, CMKLR2, CNGB3, CTSF, CTSS, DAAM2,
DLX2, DMBT1, DRD2, EEF2KMT, EGFL7, EPM2A, FAM234B, FGF1, FLJ11292, GABRQ, GABRR2, GNG3, GPR85, H3C11, HOXC5, HSD17B6, HTR1D, IL33R, ING4, IQSEC2, KCNH6, KIF25-AS1, KIR3DL3, KIT, LAG3,
LIPG, LUM, MAP7, MCC, MEF2D, MMP10, MUC8, NIPAL2, NR4A2, OAS1, OPRPN, PARVA, PCDH11X, PCDHB13, PCSK6, PGAP6, PLA2G4A, POU1F1, PSG11, PTGES, PTGS2, PTPN1, RARRES2, REPS1, RGS10,
RGS6, S100P, SARM1, SCARB1, SEC24A, SELENOP, SEMA4F, SERPINA1, SERPINB3, SH2D1A, SHISAL1, SLC12A4, SPEF1, STC1, STK17A, TAOK2, TBKBP1, THRB, TJP3, TNFSF15, TRIM29, TRMT44, ZBTB7B, ZFP30, ZNF76

Decreased expression (99):
HDAC11, FLT4, MFHAS1, NKX3-2, AGO4, GJC1, CIDEB, STK16, CBLIF, LINC00472, WDR76, OR2F1, FAM186A, ATP1A3, CYB5R2, ARL15, NPPB, GTF2A1, DAGLA, ELSPBP1, PKD2L2, FUT1, NPM3, CPAP, ITGB7,
ZNF767P, H1-3, KCNJ2, ZXDB, LIME1, ZNF675, PRAMEF10, FRMD8, NOL12, IRF2BP1, FAM131A, FBXL7, METTL16, TNFRSF17, TRIM25, WDR62, ENTPD7, ZNF471, HESX1, RBFOX1, SPIDR, ZNF205, HSF2BP, HOXA7, STON1,
RNF2, CLCN6, CARTPT, P2RY6, FRS3, ERO1B, GRB7, C1RL, PLEKHA2, CACNG2, PITPNM1, KRT34, PDZK1, CHST8, STARD3, DTX2, ASPSCR1, ARMCX4, CBL, H2AJ, VPS50, EYA3, EDIL3, H1-4, SMR3A,
TMEM209, UNC93B1, IFNA6, OBSCN, SCN10A, SRD5A3, EFNA3, NINJ1, NFKBIL1, SLC16A6, CCT6B, GREB1L, HOOK1, PDIA3, AOC2, ABCA3, ACSL5, TMEM53, MDM4, KDM5C, PPP1R3C, TLR2, FBXO2, DCSTAMP

Set: adenosine phosphate-6760
